Set: CPC016 A549 24H-nnc 05-2090 hydrochloride-10.0
Species: Homo sapiens
Database: Enrichr library LINCS L1000 Chem Pert
Set type: genes differentially expressed after treatment with a drug or compound
Resource: https://clue.io/

Up-regulated or higher (62):
ABL1 ADAM20 AKR1C1 ALDH3A2 ARHGAP28 ARTN ATP5MG ATP6V1F BCL2L10 CA12 CACYBP CAPN7 CASQ2 CBFA2T2 CBLL1 CCL8 CD80 CDC20 CDK2 CFAP45 CHRDL1 CIAPIN1 CIZ1 CLPX CLTA
CRBN CREB1 CRISP3 CRK CRYZ DAP DIPK2B DLGAP4 DNAJC9 DPM2 DSG2 DTL EP400 ERAP1 ERG GFAP GHR GNB5 GNL3L GOLGA2 GPATCH1 GSDME GZMK HTR5A IGF1R
INF2 ING1 KCNJ12 MSH6 NAXD NOTCH1 PCNX4 PKP3 PMAIP1 RPL39L ST3GAL5 USP14

Down-regulated or lower (43):
BLK, REEP4, ADCK2, NFIB, SPINK2, PRAMEF12, KRT5, DPY19L2P2, PLXDC1, ZKSCAN5, H2BC5, NPHS2, WASHC3, GARRE1, EID1, ALDH3A1, SIKE1, PLXNA1, RPL18, BEND5, SSTR3, TCF12, PWP1, NOX1, RASA1,
DAXX, SLC3A2, PRAMEF11, H2AC16, RFX1, BAHCC1, NR4A3, SQLE, AVEN, DLD, RPL23AP7, PHC1, PPID, SLC22A1, PTPN21, DKK3, NPRL3, NUDT21
